Organism: Homo sapiens
Source: Harmonizome dataset CMAP Signatures of Differentially Expressed Genes for Small Molecules
Set type: small molecule perturbation
Association: gene-small molecule associations by differential expression of gene following small molecule perturbation
Measurement: gene expression by microarray

Increased expression (100):
AKAP13 ALPG AP4E1 ARHGEF12 ARHGEF2 ASCL1 BGN BMAL2 BMP4 BTRC C1QB CACTIN CAMKV CAPG CCNP CCR7 CD44 CD52 CIRSR CYP2B7P CYTH1 DES DESI2 DLC1 DLX4
DPYS DRD2 FGD1 FLJ42627 FMO5 GABRA5 GAS6 GNAO1 GNPTAB GPD2 GPLD1 GPX5 H2BC15 HAL HCN2 HLA-DOA HNF1B HOXA4 IFI6 IRF5 ISG20 ITGAL KCNMA1 KIF1C KIF5A
KLHL9 KRIT1 KRT75 LRRC37A3 LRRC75B MAPKAPK2 MAS1 MEG3 MUC5AC MYO1B NF2 NSD2 OAS3 OCM2 PDE3B PDE6B PDZK1IP1 PMFBP1 POMT2 POU2F2 PRIM2 PTGDR2 PTGDS RAB11B RAB6B
RGS12 RNF122 SCRT1 SGCD SGK2 SLC25A23 SLC30A3 SLCO1C1 SNCA SPAG8 SQLE SRSF1 ST8SIA3 STARD3 STK24 TAF9B TGM2 TMEM120B TMEM8B TOP3B VPS13D WHRN ZBTB48 ZFP36L2 ZNF362

Decreased expression (100):
- ACTL8 (actin like 8)
- ADAM15 (ADAM metallopeptidase domain 15)
- ARC (activity regulated cytoskeleton associated protein)
- ARHGEF26 (Rho guanine nucleotide exchange factor 26)
- ARMC6 (armadillo repeat containing 6)
- ASPN (asporin)
- ATXN2 (ataxin 2)
- C5AR2 (complement C5a receptor 2)
- CCDC186 (coiled-coil domain containing 186)
- CCDC9 (coiled-coil domain containing 9)
- CCZ1B (CCZ1B vacuolar protein trafficking and biogenesis associated)
- CDH10 (cadherin 10)
- CEBPA (CCAAT enhancer binding protein alpha)
- CEL (carboxyl ester lipase)
- CLCN6 (Cl-/H+ antiporter 6)
- CLDN17 (claudin 17)
- CLIC2 (CLIC family member 2)
- CWF19L1 (CWF19 like cell cycle control factor 1)
- CYP26A1 (cytochrome P450 family 26 subfamily A member 1)
- DDIT3 (DNA damage inducible transcript 3)
- DNAJB2 (DnaJ heat shock protein family (Hsp40) member B2)
- EEF2KMT (eukaryotic elongation factor 2 lysine methyltransferase)
- EXD3 (exonuclease 3'-5' domain containing 3)
- FOSL1 (FOS like 1, AP-1 transcription factor subunit)
- GBP2 (guanylate binding protein 2)
- GEMIN8 (gem nuclear organelle associated protein 8)
- GLS2 (glutaminase 2)
- GNL1 (G protein nucleolar 1)
- GPC3 (glypican 3)
- GTF3C5 (general transcription factor IIIC subunit 5)
- HERC3 (HECT and RLD domain containing E3 ubiquitin protein ligase 3)
- HIRA (histone cell cycle regulator)
- HP1BP3 (heterochromatin protein 1 binding protein 3)
- IDI2-AS1 (IDI2 antisense RNA 1)
- IMPACT (impact RWD domain protein)
- INO80D (INO80 complex subunit D)
- IPO8 (importin 8)
- KCNF1 (potassium voltage-gated channel modifier subfamily F member 1)
- KHDRBS2 (KH RNA binding domain containing, signal transduction associated 2)
- KLHL26 (kelch like family member 26)
- KLHL36 (kelch like family member 36)
- KLK5 (kallikrein related peptidase 5)
- LLPH (LLP homolog, long-term synaptic facilitation factor)
- LOXL3 (lysyl oxidase like 3)
- LRP3 (LDL receptor related protein 3)
- LRRC61 (leucine rich repeat containing 61)
- LYRM9 (LYR motif containing 9)
- LZTS3 (leucine zipper tumor suppressor family member 3)
- MAFF (MAF bZIP transcription factor F)
- MAPK12 (mitogen-activated protein kinase 12)
- METTL25B (methyltransferase like 25B)
- MYO1E (myosin IE)
- NAALAD2 (N-acetylated alpha-linked acidic dipeptidase 2)
- NELL2 (neural EGFL like 2)
- NPIPB15 (nuclear pore complex interacting protein family member B15)
- PADI1 (peptidyl arginine deiminase 1)
- PAFAH1B2 (platelet activating factor acetylhydrolase 1b catalytic subunit 2)
- PARPBP (PARP1 binding protein)
- PGPEP1 (pyroglutamyl-peptidase I)
- PLA2G4C (phospholipase A2 group IVC)
- PLD2 (phospholipase D2)
- PLD3 (phospholipase D family member 3)
- PLEKHA6 (pleckstrin homology domain containing A6)
- PRDM14 (PR/SET domain 14)
- PRSS50 (serine protease 50)
- PTPRU (protein tyrosine phosphatase receptor type U)
- RIPK1 (receptor interacting serine/threonine kinase 1)
- RNF25 (ring finger protein 25)
- RPH3AL (rabphilin 3A like (without C2 domains))
- SCHIP1 (schwannomin interacting protein 1)
- SFRP5 (secreted frizzled related protein 5)
- SLC12A8 (solute carrier family 12 member 8)
- SLC20A2 (solute carrier family 20 member 2)
- SOX12 (SRY-box transcription factor 12)
- SREK1IP1 (SREK1 interacting protein 1)
- STEAP1 (STEAP family member 1)
- STRA6 (signaling receptor and transporter of retinol STRA6)
- SULT1B1 (sulfotransferase family 1B member 1)
- TBC1D2 (TBC1 domain family member 2)
- TICAM1 (TIR domain containing adaptor molecule 1)
- TLR5 (toll like receptor 5)
- TMC5 (transmembrane channel like 5)
- TMEM254 (transmembrane protein 254)
- TMPRSS3 (transmembrane serine protease 3)
- TMPRSS4 (transmembrane serine protease 4)
- TRAIP (TRAF interacting protein)
- TRMT9B (tRNA methyltransferase 9B (putative))
- TSPAN1 (tetraspanin 1)
- VASH1 (vasohibin 1)
- WDR62 (WD repeat domain 62)
- ZBTB39 (zinc finger and BTB domain containing 39)
- ZNF16 (zinc finger protein 16)
- ZNF204P (zinc finger protein 204, pseudogene)
- ZNF219 (zinc finger protein 219)
- ZNF286A (zinc finger protein 286A)
- ZNF37BP (zinc finger protein 37B, pseudogene)
- ZNF408 (zinc finger protein 408)
- ZNF586 (zinc finger protein 586)
- ZNF74 (zinc finger protein 74)
- ZNF821 (zinc finger protein 821)

Gene set: altretamine-6467
